Perhexiline-12 uM in DMSO-Rat-Primary rat hepatocytes-0.67d
Rattus norvegicus, Enrichr library DrugMatrix

Set type: genes differentially expressed in rat or human cells and tissues after a compound
Resource: https://ntp.niehs.nih.gov/drugmatrix/

Up-regulated or higher (308):
Gc, Sult1e1, Tubb4b, Psmc4, Plcg1, Grn, Slc2a2, Tars1, Lamp1, Mrfap1, Pdcd6, Atp5mc3, Mag, Nop53, Dnajb9, Use1, Plat, Srm, Cox6a2, Mrpl52, Glrx3, Cyp51, P4hb, Furin, Eif2s1,
Mrpl28, Usp5, Flna, Tubb5, Psma4, Anapc11, LOC302085, Mrps33, Slc3a2, Gipc2, Eif5, Ybx3, Psmb7, Hmga2, Ctsd, Baat, Nsun2, Smim26, Srsf5, Ttc1, Bex3, P4ha2, Gabarap, Cp, Abcf1,
Arpc1a, Creld2, Sdhb, Tmt1a, Commd8, Reep6, Rpl6, Chac1, Pdk1, Bag1, Dgat2, Aifm1, Slc39a4, Rnh1, Tmem9b, Fcf1, Ctsf, Rps11, Dusp2, Nlgn2, Ppan, Snx3, Npc2, Gpnmb, G3bp2,
Mgat4b, Ptprj, Mrps35, Smim14, Ugdh, Atp6v1c1, Gusb, Pgap6, Cnpy3, Adsl, Apoe, Vps11, Eef1b2, Nedd4, Slc2a1, Uap1l1, Rnpep, Ptdss1, Rps20, Psmd9, Mrps5, Clu, Glmp, Csad, Ccdc12,
Rbis, Ubl4a, Abhd17c, Ppa1, Dhrs7, Mgmt, Vdac3, Azgp1, Cycs, Dpp7, Atp5mc1, Grpel1, Usp3, Psmd2, Hspa5, Ctsl, Gstp1, Plpp5, Esam, Lamtor1, Gpx2, Rnase4, Cops4, Rdh11, Sirt2,
Sod2, Cope, Ndufs7, Cavin3, Nop14, Atp6v0b, Ddx1, Aox1, Cmbl, Casp4, Khk, Slc48a1, Higd2a, Rpl23, Ran, Lbp, Plk2, Ninj1, Dennd5a, Hmgn1, Bri3, Kcna2, Hexa, Polr2i, Sar1b,
Pacc1, Banf1, Akr1b15, Tmem256, Gpha2, Enpp3, Gcgr, Zfp260, Fkbp1a, Npm1, Bola1, Btf3, Serpina3c, Eef1g, Yars1, Cnppd1, Comtd1, Ndufb11, Armc10, Steap3, Cd63, Dus1l, Cyb5r4, Hsd3b7, Rnf10,
Olig1, Cnn3, Ca2, Tpt1, Nupr1, Chmp5, C18h18orf32, Pkp2, Cav1, Egln1, Cyb5a, Tmem126a, Cuta, Wfdc2, Eif3g, Jup, Gars1, Fermt2, Sc5d, Txn1, Psmd12, Maml3, Hadhb, Eif4ebp1, Atp5f1c,
Commd7, Mbd3, Taldo1, Tln2, Mif, Amfr, Adh1c, Gsta2, Sf3b2, Xpo1, Syvn1, Lcp1, Pef1, Lcn2, Urm1, Cdc50a, Inhbe, UGT1A6, Rpl12, Pdzd11, Rab4a, Psmb4, Vps25, Rpl10, Ppm1a,
Rrp7a, Vapb, Psat1, Nap1l1, Tmem254, Manf, Orm1, Minpp1, Stmn1, Eif2s2, Hikeshi, Cisd1, Cyp1a1, Mtor, Pgk1, Fkbp11, Kars1, Tmem147, Prph, RGD1565157, Esd, Adprs, Pecr, Bzw1, Ufsp2,
Sec11a, Fam120a, Degs1, Skap2, Sft2d2, Rps6, Acta1, Nptxr, Apoa5, Psmd13, Mrps14, Lgals3, Dcakd, Etf1, Isyna1, Rpl39, Cyb5b, Ca3, Brms1, Prelid1, Asns, Fam162a, Slc7a12, Tln1, Fads1,
Pmm2, Tmem134, Srxn1, Ccng1, Lars1, Dpagt1, Gadd45a, Sumo3, Txnl4b, Aldoc, Atp5f1d, Perp, Ltap1, Hprt1, Epcam, Atp6ap2, Rab11fip5, Rexo2, Ddx50, Sars1, Actl6a, Zfp655, ARD1, Ndufa5, Psph,
Armcx3, Phb2, Msmo1, Dnase2b, Rbm3, Rnasek, Bsg, Serp1

Down-regulated or lower (292):
Abi1, Acaa2, Acad8, Acadl, Acadvl, Acta2, Adm, Adtrp, Agrn, Akr1c14, Akr7a3, Alb, Aldh3a2, Aldh6a1, Ankrd13c, Anp32a, Apcs, Apoa2, Apoc1, Arf4, Arf5, Arl2bp, Arl6ip5, Asgr1, Atosb,
Atp5f1a, Atp5mc2, Atp5mf, Atp5pb, Atp5po, C13h1orf115, C1galt1c1, C1h11orf98, C2, Cacul1, Calm2, Canx, Carhsp1, Ccl2, Ccni, Cd74, Cdc42, Cdh1, Cdh17, Cdv3l1, Ces1c, Cfl1, Chordc1, Cib1, Cideb,
Cldnd1, Cnot8, Comt, Copb2, Cops9, Cpd, Csrp1, Ctnnal1, Cxxc5, Cyp1a2, Cyp26b1, Cyp2c22, Cyp2c6, Cyp3a18, Decr1, Depp1, Dgat1, Dnpep, Dohh, Dram2, Dstn, Dusp3, Dusp7, Dync1li2, Dynll1,
Ebpl, Efr3a, Egln3, Ei24, Eif3h, Eif4g2, Enc1, Ephx1, Etnk1, F10, F5, Fetub, Fndc3b, Fth1, Galnt5, Gbe1, Gda, Gldc, Glod4, Gpx3, Grhpr, Gstm1, Gtf2b, Havcr1, Hdhd5,
Hnrnpa1, Hnrnpk, Hnrnpm, Hp, Hrg, Hsbp1, Hsd17b6, Hspb8, Hspe1, Htra1, Ilk, Immt, Ing4, Insig2, Irf2bpl, Itih3, Jun, Kdelr1, Klf6, Kmt5a, Larp4b, Ldhal1, Lhfpl6, LOC120101643, LOC120102456,
LOC685548, Lsm10, Lsm12, Lsr, Lurap1l, Lypla2, Map2k5, Map3k12, Mbtps1, Mdh2, Mecp2, Mfn2, Mgat1, Mgst1, Micos10, Mier1, Mpc1, Mpnd, Mrpl16, Mrpl17, Mrpl53, Mrps12, Mrps7, Msl2, Msl3,
Mtpn, Mxd4, Myadm, Ndel1, Ndufb7, Nedd8, Net1, Nfe2l2, Nipsnap3a, Nit1, Nme2, Nme3, Nr0b2, Nup153, Odf2, Oser1, Osgin1, Pah, Paics, Palm2akap2, Pcbp1, Pccb, Pdia3, Pfdn5, Pgam1,
Pgrmc1, Phlda3, Pkdcc, Plaa, Plbd2, Plpp2, Pnrc1, Pon1, Pon2, Ppfibp1, Prdx1, Prr13, Psma2, Psma6, Psmb10, Psmb9, Psme1, Psme2, Psme4, Ptgr1, Ptpn11, Pts, Pttg1ip, Pyroxd2, Rab11a,
Rab21, Rack1, Rbbp7, Rcbtb2, Rela, Reln, RGD1561181, Rhoa, Rhoc, Rnf130, Rnls, Rock2, Rpl29, Rpl32, Rpp14, Rps17, Rps3a, Rps5, Rps8, Rpsa, Rybp, S100a16, Sdcbp, Selenbp1, Selenop,
Serpina3m, Serpina3n, Serpinb9, Sert1, Sh3bgr, Shmt2, Slc4a4, Smox, Snrpel1, Snw1, Son, Sparc, Spp2, Sptbn1, Sqor, Srrm2, Stard10, Stn1, Stt3b, Sub1, Sult1a1, Swi5, Sypl1, Tagln2, Tardbp,
Tbca, Tes, Tgif1, Timcc, Tm4sf4, Tm9sf2, Tmed7, Tmed9, Tmem205, Tnfrsf12a, Tob2, Tpm4, Tram1, Trappc13, Tsc22d1, Tsc22d2, Tsen34, Ttc19, Ttn, Uba2, Ube2b, Ube2g1, Ube2r2, Ube2z, Ubl3,
Ubqln1, Ugp2, Ugt2b15, Uqcrh, Vegfa, Vps9d1, Vtn, Wbp2, Wdr1, Wsb2, Yme1l1, Yrdc, Ythdf3, Zfc3h1, Zfp36l1, Zfp36l2, Zwint
